# Cd103 Cd103-Cd11B Cbfbf Cd11C-Cre GSE130380 1

Organism: Mus musculus
Source: Enrichr library RNAseq Automatic GEO Signatures Mouse
Set type: genes differentially expressed between conditions of a GEO RNA-seq study

Up-regulated or higher (250):
Tpi1, Acrbp, Cpap, Runx1, Ppp1r9a, Brwd3, Gpr31b, Tspan3, Slc26a2, Aebp2, Ogfrl1, Dcstamp, Sp140, Safb2, Rassf2, Ifi204, Ino80d, Treml4, Cd40, Ccl5, Tmem150c, Slc7a7, Rap2a, Tmem131, Slamf8,
Pigz, Gm11331, Cnr2, Septin7, Coxfa4l3, G530012D18Rik, Tmem64, Sp110, Egr2, Dnah7b, Fcrl1, Plcb4, Mrpl14, AC125149.3, Prkcd, Rab30, Nuak2, Gm12185, Tlr13, Cbarp, Clec12a, Chka, Adgre5, Mif4gd, AW549877,
Ms4a1, Smg1, Slc4a8, Ube2l6, Hmgn3, Gm6548, Mta3, Dhx9, Tank, Pxn, Peli1, Il15, Tgs1, Trmt10b, Tnfrsf21, Ganc, Gm29094, 2610024D14Rik, Psd, Dpep2, Aqp9, Lcp2, Rab38, Hif1a, Mx1,
Ddx6, Nfkb2, Dnaaf3, BC064078, Dnmt3l-ps1, Stat1, Rab35, Nabp1, Jak2, Far1, Engase, Ifnlr1, Cacnb1, Phlpp1, Etnppl, Stx11, Pacsin2, Pdcd1lg2, Rfwd3, H2-K1, Itgad, Trim34a, Spaca7b, Lurap1, Gm13477,
Lpxn, B2m, Grb2, Depdc7, AI987944, Serpina3f, Eef1akmt3, Trim59, Gtf2a2, Arhgap15, Rnf19b, Ripk3, Cflar, Parp12, Tmem68, Gpr55, Renbp, Rnf115, Scrib, Apof, Slc28a2, Myof, Rere, Cbx8, Zfp872,
Nlrp1c-ps, Itgav, Gm18301, Gpr34, Bcl2a1a, Tlr6, Abtb2, Mtmr6, Plcl2, Arl5b, Cabp4, Fhad1, Polg, Tut4, Prl8a1, Il15ra, Qtman, Ptgs1, Arhgap4, Anxa6, Cep295, Chmp1b2, Med13, Bbx, Sp140l2,
Sat1, Adam22, Xdh, Tns3, Slc10a2, Zfp800, Rragd, Adam17, Samhd1, Sdhaf1, Gca, Gm13590, Lsr, Castor2, Bcl2a1d, Cited2, Lnpep, Gm15666, Snap23, Nlrc5, Dhx35, Cdyl2, AIM1, Tmem243, Plxna3,
Rnf150, Gyg1, Gm26925, Ciart, Map3k9, Dcx, Birc3, Hcfc2, Map3k8, Bcl2a1b, Irgm1, Ccr7, Cenpn, Mtf1, Hdac11, Klhl12, Gk, Slc11a2, Tmem131l, Stxbp3, Dnajc27, N4bp2l1, Smcr8, Nlrp1b, Xpr1,
Wtap, Ppargc1b, Ltbp2, Tgtp1, 3300002I08Rik, Chd3, Gsdmd, Epb41l2, Ern1, Usp32, Ier5, Ric1, Hdac9, Marcksl1, Ythdf3, Polm, Hap1, Lyl1, Rnd3, Casp3, Bank1, Ebi3, Mns1, Usp38, Papolg,
AC168977.1, AC152063.15, Slc25a10, Rab14, Usp6nl, Kdm3a, Usp35, Nr4a3, Atrx, Gm4924, Tmbim4, Katna1, Nup85, Arl5a, Serpina3g, Gm9949, Hltf, Mapk8, Zfp106, Itsn2, Siglecf, Tnfrsf13c, Zfp874b, Tatdn3, Antxr2

Down-regulated or lower (250):
2310022B05Rik, 2410002F23Rik, 2900026A02Rik, Aarsd1, Abca2, Abcb10, Abhd15, Ablim1, Acot11, Acot7, Adk, Agap2, Agpat4, Ahnak, AI467606, Akr7a5, Alox5ap, Ampd3, Ankrd27, Anxa11, Aqp3, Atg7, Atp2b4, B4galt5, Bcl7c,
Bicd2, Bkgd, Borcs6, Bst1, Bst2, Calcoco1, Capn5, Carmil1, Cbr3, Ccdc88c, Ccnd1, Ccpg1, Cd209d, Cd244a, Cd300c, Cd7, Cdh1, Cdk20, Cdyl, Ceacam1, Celsr1, Chml, Cirbp, Cldn12, Clnk,
Clpp, Cnnm3, Cryz, Csf2rb2, Ctif, Ctu2, Cxxc5, Cyb5r3, Cyth4, Dab2ip, Dapk1, Dip2c, Dipk1a, Dlg2, Dnlz, Ech1, Eci2, Eml3, Enoph1, Epcam, Epha2, Ergic1, Evi5l, Ext2, Faap100,
Fads2, Fam217b, Fam3c, Fbxo22, Fbxo31, Fgd1, Fhip2a, Flot1, Fntb, Foxred2, Fstl3, Galk1, Gch1, Gid4, Gk5, Gm44248, Gna11, Gna12, Gna14, Gne, Gpn3, Gpsm1, Gramd1b, Gsg1, Gss,
Gsto1, Gtf2i, Gsr, Hes6, Hlcs, Cpd, Hs3st1, Hyi, Dap, Ift57, Igsf8, Il22ra2, Ippk, Itga5, Jade1, Klra17, Kmo, Kyat3, Lamtor4, Ldlrad3, Ldlrad4, Lmf1, Lrrc24, Lzts1, Maco1,
Man1c1, Man2a2, Map3k19, Mavs, Lpcat4, Megf9, Mettl4, Mical1, Mims1, Mitf, Mrpl17, Mvb12b, Myadm, Nav1, Ncald, Nceh1, Ncoa1, Nde1, Cnp, Nqo2, Nudt19, Ogfod1, Padi2, Palm, Pccb,
Pcyox1l, Pde5a, Peds1, Peli2, Pepd, Per2, Pik3ip1, Pir, Pisd, Plaur, Plet1, Plpp5, Pnck, Poc5, Pop4, Ppm1l, Ppp1r16b, Prkacb, Prkag2, Pkd1, Prss57, Prxl2c, Ptpn3, Ptprf, Pxylp1,
Qsox1, Rab29, Rabac1, Radil, Radx, Rasd2, Rassf8, Rell1, Rgs9bp, Rhbdf2, Ripor2, Rnaseh2a, Rnaseh2c, Rnf122, Rnf166, Rnf187, Rp9, Rps6ka4, Rpsa-ps11, Rpusd2, Rragb, Rtn1, Rtn4rl1, S100a6, Scamp4,
Sell, Sh2b1, Sh2b2, Sh3glb2, Slc22a5, Slc25a29, Slc39a14, Slc39a6, Slc39a8, Slc48a1, Slc52a3, Slc8a2, Slc9a1, Slco4c1, Smim3, Smpdl3b, Smyd2, Snx21, Sort1, St3gal3, Sult1a1, Svil, Tacc1, Tarbp1, Tbc1d16,
Tbc1d9b, Tbkbp1, Tcf4, Tex2, Tex264, Timeless, Tle5, Tlr5, Tmem106c, Tmem14c, Tmem63a, Tmem94, Tnks, Tpcn1, Trp53i13, Tsen54, Ttc3, Tuba1a, Ubtd1, Ugcg, Usp42, Vps26b, Wdr13, Zcchc24, Zfp438

Study: GSE130380
